Gene set: NCSTN KD human GSE57949 sample 1748
Species: Homo sapiens
Database: Enrichr library Gene Perturbations from GEO
Study: GSE57949
Set type: genes differentially expressed after knockdown, knockout, mutation or overexpression of the named gene
Resource: http://www.ncbi.nlm.nih.gov/geo/

Up-regulated or higher (323):
ABTB1, ACKR3, ACSF2, ACSS2, ACTA2, ADAR, ADGRL1, AGAP2-AS1, AGO4, AGRN, AHNAK2, AKR1C2, AKR1C3, AKR1C4, ALDH4A1, ALOXE3, ANKRD13C-DT, ANKRD29, ANO8, ANOS1, AP1S1, APCDD1L, ARID3A, ARK2C, ARRDC1,
ASIC1, ASS1, ATOSB, ATP7B, BAK1, BBS2, BIK, BLACAT1, BTBD2, BTBD3, BTG2, BTN3A3, C1orf115, CACNB2, CBLB, CCDC8, CCDC92, CD79A, CDHR1, CDK18, CEACAM1, CEBPA, CEBPD, CELSR2, CERCAM,
CFAP144, CHCHD10, CHGA, CHPF, CITED4, CLCA2, CLDN7, CLIP2, COLEC12, CRIP2, CROCC, CTHRC1, CTNNBIP1, CTSD, CXCL14, CYP27A1, D2HGDH, DDR1, DDX60, DDX60L, DGCR5, DGKA, DHX58, DIPK1A, DIRC3,
DISP3, DMTN, DNAAF9, DRD2, DSG3, DUSP16, DUSP22, DYNLRB1, E2F1, EGR1, ERRFI1, EVI5L, FAM131C, FAM168A, FBXL16, FGF11, FGFBP1, FGFR3, FHIP2B, FLRT3, FOLR3, FOXD2, FURIN, FXYD3, GAA,
GALK1, GGACT, GJB2, GJB4, GJB6, GPR150, GPR27, GRAMD4, GRK4, GRN, GSN, H2AC6, H2BC21, H2BC5, H3C11, HAS3, HCP5, HELZ2, HLA-B, HLA-C, HLA-F, HLA-H, HOPX, HOXD1, HRK,
HS1BP3, HSD11B2, HSD17B2, HSPA5, HTRA1, HYAL1, IFI27, IFI44L, IFI6, IFIH1, IFIT1, IFIT2, IFIT3, IFITM1, IFITM3, IGFBP2, IGFBP7, IL1B, IL33, IMPA2, INO80C, IRF9, ISG15, ITGA8, JRK,
JUND, JUP, KAZALD1, KIAA1217, KLK9, KRCC1, KRT15, KRT16P2, LAMA1, LAMA5, LAMB2, LGALS3BP, LGALS7, LGALS7B, LHPP, LLGL1, LOC100505715, LPAR6, LRRC3, LSS, LY6E, LY96, LYPD3, LYPLA2, LZTS1,
MAOA, MAPRE3, MCM3AP-AS1, MFGE8, MKNK2, MMP28, MOB1B, MOGS, MRGPRX3, MTG2, MTHFR, MTURN, MX1, MX2, MXD4, MXI1, MYH3, NAGLU, NCOA7, NDRG4, NMRK1, NRBP2, NUDT7, OAS1, OAS2,
OAS3, OASL, OLFM2, OLFML2A, OSBPL5, OSTCP2, PADI3, PANX2, PAQR8, PARP9, PCED1B, PDE3B, PDIA5, PI15, PIK3C2B, PIK3R1, PKP1, PLAGL2, PLD5, PLEKHJ1, PNLIPRP3, PPIL6, PTPRM, PYGO1, RAB7B,
RAPGEFL1, RCAN1, REEP6, RERG, RERG-AS1, RGCC, RHOB, RHOBTB1, RHOU, RIMS3, RNASE4, RNASEL, RNF144B, RNF170, RTL8B, RTL8C, RUNDC3A, S100A8, S100A9, SAA1, SAMD5, SAMD9, SDCBP2, SERPINB1, SH3PXD2B,
SHFL, SIRT4, SLC22A23, SLC31A2, SLC39A11, SLC66A3, SLC67A1, SLC6A9, SLFN5, SMAD6, SP110, SPATA18, SPEM2, SPRN, SPRR1B, SRPK2, SSH3, ST3GAL5, ST6GAL1, ST6GALNAC2, STARD5, STAT1, STAT2, SUGCT, TAPBP,
TBC1D17, TBC1D8B, TBKBP1, THBS3, THNSL2, THOC6, TLR5, TMEM184B, TOLLIP, TP53I11, TRAK2, TRAPPC14, TRAPPC2B, TREM2, TSHZ2, TSPAN1, TSPAN10, TSPAN7, TYMP, UBE2L6, UST, VAMP2, VSIR, VSTM2L, WBP1L,
WIPI1, WNT10A, XAF1, XDH, YPEL5, ZBTB46, ZBTB7A, ZC3H12A, ZDHHC1, ZMYND8, ZNF222, ZNF224, ZNF226, ZNF236, ZNF285, ZNF329, ZNF385A, ZNF540, ZNF585A, ZNF615, ZNF766, ZNF83, ZNFX1

Down-regulated or lower (277):
ABHD2, ABITRAM, ACOX2, ACVR1, ADAM19, AGMAT, AMTN, ANLN, ANPEP, APIP, ARHGEF6, ATF3, ATP6V0E2, ATXN7L2, AUNIP, AURKB, AXL, B3GALNT1, BEX5, BLM, BMP4, BMP6, BPGM, BRSK1, BUB1,
CABLES1, CATSPERZ, CCDC138, CCDC18, CCN1, CCN2, CCNA2, CCT2, CD247, CD55, CDC20, CDCA2, CDCA3, CDCA8, CDH2, CDK1, CENPE, CENPI, CENPK, CENPL, CENPM, CENPU, CENPV, CEP78, CEP89,
CFAP119, CGN, CHCHD3, CHEK1, CHKA, CHPT1, CHSY3, CIP2A, CLDN3, CLEC2D, CLSPN, CMTM8, COL22A1, CPS1, CPVL, CRIP1, CXCL1, CXCL2, CXCL8, CYP2A13, DDIAS, DDX25, DENND2A, DEPDC1, DESI2,
DHRS3, DLD, DLG5-AS1, DLGAP5, DMRT3, DNAL1, DPYD, E2F2, ECT2, EEF1A2, EFNB3, EML4, ENOPH1, EPCAM, EPHB1, EPHB2, EPHX4, ERH, ESM1, EXO1, EXOSC3, EXOSC9, FAM43B, FANCI, FBN2,
FBXO8, FGL2, FIRRM, FLNC, FN1, FOXP1-IT1, FST, FSTL1, GADD45B, GAGE12H, GCLM, GET3, GFPT2, GINS2, GINS4, GNB1L, GNG11, GNG4, GOLGA6L5P, GPANK1, GPAT3, GPRC5A, H2AZ1, H4C3, HAS2-AS1,
HMMR, HNRNPA1L2, HPSE, HSPA1A, HSPA1B, IFRD1, IGFBP4, IL6, IL6ST, ISCA1, ISOC1, JAM3, KANK4, KCNE5, KDM7A-DT, KHDRBS3, KIF20A, KIF2C, KIF3B, KIF4A, KMT5A, KRT80, LEF1, LGALS9B, LHX2,
LINC02902, LMNB1, LRRC49, LRRC8C, MAGEA11, MAPK13, MARCHF4, MCM10, MCUB, MDK, ME2, MESP1, METTL6, MEX3B, MICB, MISO1, MNDA, MNS1, MTFP1, MTFR2, MYO3B, NCAPG, NCSTN, NEIL3, NEK2,
NEXN, NFIB, NGB, NINJ1, NMU, NOL9, NPW, NR2F1, NRGN, NTM, ODAD2, ODC1, OR2W3, P2RY2, PDGFC, PER2, PER3, PEX1, PHYHIPL, PI3, PIGW, PIMREG, PLK1, PLK4, PMEPA1,
POLR1E, POLR1G, POLR3K, PPARG, PPP2CA, PRIM1, PRSS2, PRSS3, RAD51AP1, RBM3, RDH16, RHOBTB3, RIF1, ROR2, RPF1, RRM2, RRP9, SACK1D, SDK1, SELENOT, SEMA3A, SEMA4D, SEMA7A, SERP2, SFRP1,
SGO1, SH2D4A, SH3GL3, SKA1, SKA3, SLC16A10, SLC2A3, SLC43A3, SLC7A2, SLF1, SNAR-A1, SNHG1, SNHG5, SNORA79, SNORD91A, SPACA9, STAC, STAG1, STAMBPL1, STAU2, TAGLN, TDG, TEDC2, TELO2, TESK2,
TGFBR2, THOC7, TIPIN, TMEM14A, TMEM156, TMEM45A, TMSB15A, TOP2A, TSPAN15, TTK, TUFT1, TYMS, UBE2C, UGT8, USP8, VCAN, VSTM4, WDR72, WWC1, XYLT1, YKT6, ZBED3, ZCCHC12, ZFAND2A, ZNF215,
ZNF558, ZRANB3
